# Bimiralisib_CHP-212

Organism: Homo sapiens
Source: Harmonizome dataset Tahoe Therapeutics Tahoe 100M Perturbation Atlas
Set type: drug perturbation
Association: gene-drug perturbation associations by differential expression of gene following drug perturbation
Measurement: gene expression by RNA-seq

Bimiralisib perturbation in CHP-212 cell line (Tahoe Therapeutics)

Increased expression (100):
- GAPDH (glyceraldehyde-3-phosphate dehydrogenase)
- RPS6 (ribosomal protein S6)
- VIM (vimentin)
- RPL23 (ribosomal protein L23)
- ACTG1 (actin gamma 1)
- HSP90AB1 (heat shock protein 90 alpha family class B member 1)
- DDX1 (DEAD-box helicase 1)
- B2M (beta-2-microglobulin)
- RPS12 (ribosomal protein S12)
- EIF1 (eukaryotic translation initiation factor 1)
- SYT1 (synaptotagmin 1)
- PABPC1 (poly(A) binding protein cytoplasmic 1)
- PTMA (prothymosin alpha)
- RPS27 (ribosomal protein S27)
- LINGO2 (leucine rich repeat and Ig domain containing 2)
- RPLP1 (ribosomal protein lateral stalk subunit P1)
- RPS25 (ribosomal protein S25)
- RPL12 (ribosomal protein L12)
- PCBP2 (poly(rC) binding protein 2)
- RACK1 (receptor for activated C kinase 1)
- RPS14 (ribosomal protein S14)
- RPS19 (ribosomal protein S19)
- BPTF (bromodomain PHD finger transcription factor)
- AKAP9 (A-kinase anchoring protein 9)
- ALCAM (activated leukocyte cell adhesion molecule)
- FTL (ferritin light chain)
- RPL35A (ribosomal protein L35a)
- RPS8 (ribosomal protein S8)
- RPS11 (ribosomal protein S11)
- RPS29 (ribosomal protein S29)
- RPS23 (ribosomal protein S23)
- PLPP1 (phospholipid phosphatase 1)
- RPL37A (ribosomal protein L37a)
- RPL36 (ribosomal protein L36)
- RPS3 (ribosomal protein S3)
- KTN1 (kinectin 1)
- POTEF (POTE ankyrin domain family member F)
- RPL19 (ribosomal protein L19)
- RPL17-C18orf32 (RPL17-C18orf32 readthrough)
- RPL34 (ribosomal protein L34)
- PLOD2 (procollagen-lysine,2-oxoglutarate 5-dioxygenase 2)
- HSP90AA1 (heat shock protein 90 alpha family class A member 1)
- PITPNC1 (phosphatidylinositol transfer protein cytoplasmic 1)
- RPL5 (ribosomal protein L5)
- CALD1 (caldesmon 1)
- AKAP13 (A-kinase anchoring protein 13)
- DCAF7 (DDB1 and CUL4 associated factor 7)
- RPS2 (ribosomal protein S2)
- EEF1G (eukaryotic translation elongation factor 1 gamma)
- CAMK2D (calcium/calmodulin dependent protein kinase II delta)
- RPLP0 (ribosomal protein lateral stalk subunit P0)
- FN1 (fibronectin 1)
- ENO1 (enolase 1)
- S100A9 (S100 calcium binding protein A9)
- SCN9A (sodium voltage-gated channel alpha subunit 9)
- ASH1L (ASH1 like histone lysine methyltransferase)
- RPL36A (ribosomal protein L36a)
- RPL7A (ribosomal protein L7a)
- SET (SET nuclear proto-oncogene)
- RPS5 (ribosomal protein S5)
- ATP2B4 (ATPase plasma membrane Ca2+ transporting 4)
- GOLGB1 (golgin B1)
- PPFIBP1 (PPFIB scaffold protein 1)
- NEK1 (NIMA related kinase 1)
- RPLP2 (ribosomal protein lateral stalk subunit P2)
- DGKH (diacylglycerol kinase eta)
- RPS21 (ribosomal protein S21)
- NFAT5 (nuclear factor of activated T cells 5)
- RPL7 (ribosomal protein L7)
- RPL31 (ribosomal protein L31)
- PLCB1 (phospholipase C beta 1)
- RPL32 (ribosomal protein L32)
- RPL11 (ribosomal protein L11)
- BNIP3 (BCL2 interacting protein 3)
- HSPD1 (heat shock protein family D (Hsp60) member 1)
- SIK2 (salt inducible kinase 2)
- RPL26 (ribosomal protein L26)
- MAN1A1 (mannosidase alpha class 1A member 1)
- NPM1 (nucleophosmin 1)
- DST (dystonin)
- PALLD (palladin, cytoskeletal associated protein)
- ASPH (aspartate beta-hydroxylase)
- MYOF (myoferlin)
- RPL18 (ribosomal protein L18)
- ZSWIM6 (zinc finger SWIM-type containing 6)
- TMSB10 (thymosin beta 10)
- LRRFIP1 (LRR binding FLII interacting protein 1)
- RPS17 (ribosomal protein S17)
- BOD1L1 (biorientation of chromosomes in cell division 1 like 1)
- RPS15 (ribosomal protein S15)
- RPL27 (ribosomal protein L27)
- ARID5B (AT-rich interaction domain 5B)
- VEGFA (vascular endothelial growth factor A)
- TIMP2 (TIMP metallopeptidase inhibitor 2)
- SENP6 (SUMO specific peptidase 6)
- PCM1 (pericentriolar material 1)
- PLEKHA5 (pleckstrin homology domain containing A5)
- LOC102724023 (glutamine amidotransferase class 1 domain containing 3B)
- GPRC5A (G protein-coupled receptor class C group 5 member A)
- ARHGAP24 (Rho GTPase activating protein 24)

Decreased expression (100):
- NRG1 (neuregulin 1)
- LSAMP (limbic system associated membrane protein)
- IGF2 (insulin like growth factor 2)
- FMN1 (formin 1)
- TRIB2 (tribbles pseudokinase 2)
- PTPRD (protein tyrosine phosphatase receptor type D)
- EXT1 (exostosin glycosyltransferase 1)
- NREP (neuronal regeneration related protein)
- MSI2 (musashi RNA binding protein 2)
- RBMS3 (RNA binding motif single stranded interacting protein 3)
- THSD4 (thrombospondin type 1 domain containing 4)
- CPED1 (cadherin like and PC-esterase domain containing 1)
- COL3A1 (collagen type III alpha 1 chain)
- EGR1 (early growth response 1)
- VCL (vinculin)
- DNAH14 (dynein axonemal heavy chain 14)
- PTPRM (protein tyrosine phosphatase receptor type M)
- CCDC47 (coiled-coil domain containing 47)
- HIF1A (hypoxia inducible factor 1 subunit alpha)
- KDM3A (lysine demethylase 3A)
- NAMPT (nicotinamide phosphoribosyltransferase)
- HSPA5 (heat shock protein family A (Hsp70) member 5)
- RNF213 (ring finger protein 213)
- FRMD4A (FERM domain containing 4A)
- SPAG9 (sperm associated antigen 9)
- PRKCA (protein kinase C alpha)
- FKBP10 (FKBP prolyl isomerase 10)
- THBS1 (thrombospondin 1)
- TPM1 (tropomyosin 1)
- HELZ (helicase with zinc finger)
- SLC8A1 (solute carrier family 8 member A1)
- ZNF804A (zinc finger protein 804A)
- MAML2 (mastermind like transcriptional coactivator 2)
- CENPF (centromere protein F)
- MAP3K1 (mitogen-activated protein kinase kinase kinase 1)
- TOP2A (DNA topoisomerase II alpha)
- NPAS2 (neuronal PAS domain protein 2)
- GSE1 (Gse1 coiled-coil protein)
- NR4A3 (nuclear receptor subfamily 4 group A member 3)
- MDM2 (MDM2 proto-oncogene)
- IL1RAPL1 (interleukin 1 receptor accessory protein like 1)
- SLC6A6 (solute carrier family 6 member 6)
- NCAM2 (neural cell adhesion molecule 2)
- RFC3 (replication factor C subunit 3)
- PLAT (plasminogen activator, tissue type)
- NCOA7 (nuclear receptor coactivator 7)
- AOPEP (aminopeptidase O (putative))
- MAPK10 (mitogen-activated protein kinase 10)
- CLTC (clathrin heavy chain)
- KCNIP4 (potassium voltage-gated channel interacting protein 4)
- LCORL (ligand dependent nuclear receptor corepressor like)
- ZMAT3 (zinc finger matrin-type 3)
- ADGRG6 (adhesion G protein-coupled receptor G6)
- HNRNPA2B1 (heterogeneous nuclear ribonucleoprotein A2/B1)
- TRMT11 (tRNA methyltransferase 11)
- SCLT1 (sodium channel and clathrin linker 1)
- ASPM (assembly factor for spindle microtubules)
- IRF2BP2 (interferon regulatory factor 2 binding protein 2)
- COPA (coat protein complex I subunit alpha)
- TET1 (tet methylcytosine dioxygenase 1)
- CHD9 (chromodomain helicase DNA binding protein 9)
- LRP1B (LDL receptor related protein 1B)
- LUC7L3 (LUC7 like 3 pre-mRNA splicing factor)
- SMAD3 (SMAD family member 3)
- CEP350 (centrosomal protein 350)
- EPAS1 (endothelial PAS domain protein 1)
- PDE3A (phosphodiesterase 3A)
- ASCC3 (activating signal cointegrator 1 complex subunit 3)
- UBR5 (ubiquitin protein ligase E3 component n-recognin 5)
- C1orf21 (chromosome 1 open reading frame 21)
- UBAP2L (ubiquitin associated protein 2 like)
- ADARB1 (adenosine deaminase RNA specific B1)
- DDX17 (DEAD-box helicase 17)
- MTHFD1L (methylenetetrahydrofolate dehydrogenase (NADP+ dependent) 1 like)
- GPC5 (glypican 5)
- TLE4 (TLE family member 4, transcriptional corepressor)
- MED13 (mediator complex subunit 13)
- FNDC3A (fibronectin type III domain containing 3A)
- HSP90B1 (heat shock protein 90 beta family member 1)
- COL4A5 (collagen type IV alpha 5 chain)
- LARP4B (La ribonucleoprotein 4B)
- COL4A2 (collagen type IV alpha 2 chain)
- FNBP1 (formin binding protein 1)
- FOXK2 (forkhead box K2)
- IARS1 (isoleucyl-tRNA synthetase 1)
- DENND1A (DENN domain containing 1A)
- BICD1 (BICD cargo adaptor 1)
- NUFIP2 (nuclear FMR1 interacting protein 2)
- AFF4 (ALF transcription elongation factor 4)
- AUTS2 (activator of transcription and developmental regulator AUTS2)
- FAM13A (family with sequence similarity 13 member A)
- COL1A1 (collagen type I alpha 1 chain)
- FHIT (fragile histidine triad diadenosine triphosphatase)
- DHX9 (DExH-box helicase 9)
- HMGB2 (high mobility group box 2)
- STARD4 (StAR related lipid transfer domain containing 4)
- NFKBIZ (NFKB inhibitor zeta)
- SLC5A3 (solute carrier family 5 member 3)
- VAV2 (vav guanine nucleotide exchange factor 2)
- KPNB1 (karyopherin subunit beta 1)
